TET2_KO_GDS4287_429_mouse_LSK - bone marrow progenitor population
Mus musculus (genes given as human orthologs), Harmonizome dataset GEO Signatures of Differentially Expressed Genes for Gene Perturbations

Study: GDS4287
Link: http://www.ncbi.nlm.nih.gov/geo/query/acc.cgi?acc=GDS4287
Set type: gene perturbation
Association: gene-gene associations by differential expression of gene A following perturbation of gene B
Measurement: gene expression by microarray

Increased expression (242):
ACADS, ACBD7, ADAM32, ADARB2, ADCK1, ADGRA2, ADIPOQ, ANAPC1, AP1M2, ARRB1, ARSK, ASPA, B3GALNT1, B3GNT6, BBOF1, BNC2, BRPF1, C2CD2L, CACNG5, CARMIL1, CCDC157, CCDC18, CCNY, CCR2, CD14,
CDK17, CDK5R2, CDON, CHAD, CHST10, CLCN6, CLDN7, CLDN9, CLIC3, CPLX1, CPVL, CRY1, CSPG5, CWC15, CWC22, CYP17A1, CYYR1, DACH2, DCPS, DDOST, DMRT3, DMRTA1, DNAH8, DNASE1L1, DPM3,
DSC2, E2F3, ECE2, ECM1, EEF2, EHBP1, EIF2B5, ELMOD3, EPHA1, EPS8L2, ESYT3, EXPH5, F3, FANCI, FAR2, FAT1, FBXL12, FBXO10, FBXW4, FCER1A, FCMR, FCRLA, FES, FXYD1, GABRA1,
GAPDH, GBP3, GBP6, GFPT2, GHITM, GIGYF1, GOLGA2, GPC4, GPR151, GRAMD1A, GRIN2A, HLA-DRB5, HNRNPH2, HSPB7, IAH1, IAPP, IDH3G, IDO1, IFI44L, IFITM3, IFT140, IFT172, IFT43, IGFBP5, IGSF3,
IGSF6, IL12RB2, IL1RAPL2, IQSEC2, IQUB, ISY1-RAB43, KCNH2, KCTD21, KDELR3, KHK, KLF4, L3HYPDH, L3MBTL2, LRRC66, LVRN, LY6D, LYRM4, MAP3K1, MAPRE3, MEGF10, MEIOB, METTL8, MIA, MOV10, MPEG1,
MRC1, MRPS35, MTCL3, MTSS2, MTTP, MUSTN1, NEK11, NMBR, NOTCH3, NOXRED1, NPRL3, NSUN4, NUPR1, ODC1, OGDH, OMD, OPLAH, PANX3, PCBP4, PCDH15, PCSK4, PDE9A, PDYN, PEX1, PHAX,
PIGO, PIWIL2, PLEKHB1, PLIN5, PLS1, PLS3, PPP6C, PRDM1, PRUNE1, PSMA8, PSTPIP2, PTPRE, PTPRM, QTRT2, RAB12, RAB13, RBBP7, RBPMS2, RCN2, RPL27, RPS19, RPUSD3, RXRA, S100A5, SDC2,
SELE, SELP, SENP3, SESN2, SH3GL3, SHANK1, SHF, SIT1, SLC12A4, SLC15A2, SLC18A2, SLC1A1, SLC24A3, SLC35F2, SLC47A1, SLC7A2, SLC9B2, SMOX, SNRNP200, SNRPA1, SNX24, SPAG1, SPEF1, SPIB, SRPK1,
SRSF3, ST6GALNAC2, STING1, SYT13, TAF1C, TAL2, TBL2, TBX20, TCHP, TEKT1, TIFAB, TLR3, TMED9, TMEM164, TMEM80, TNFRSF17, TNIP1, TP53INP2, TPTE2, TRAF4, TRIM26, TRPM3, TSLP, TSPAN33, TTLL7,
TWF1, UGT3A1, UPF2, USP10, USP19, UTP14C, VIPR2, VNN1, XCL1, XYLB, ZBTB8B, ZCCHC2, ZFHX2, ZFYVE26, ZNF467, ZNF638, ZNHIT1

Decreased expression (230):
ABCA13, ABTB3, ADAMTS2, ADAMTS20, ADGRD1, ADGRL1, AFG1L, AGGF1, AKAP12, AKAP4, ANGPTL3, ANO1, AP1S3, APBB1, APOBEC2, ARHGDIG, ARHGEF11, ATP13A4, ATP5F1D, ATRX, B4GALT6, BARHL2, BATF3, BEST1, BFSP2,
BMP7, BPNT1, BST1, BTLA, BUB3, CAPZA2, CASS4, CCDC158, CCER1, CCL1, CD163, CD177, CECR2, CELSR3, CHIC2, CHM, CHRNA3, CMBL, CMPK1, CNN3, CNR2, CNTNAP4, CORIN, COX7A2, CPLANE2,
CRP, CSMD3, CTH, CYB561, CYB5D2, CYP4F3, DDX3Y, DDX4, DENND10, DERL3, DGKE, DGKI, DHX30, DHX37, DLEU7, DNAJC22, DPH6, DPH7, DQX1, DSC3, ECM2, ECSIT, EFHD1, ENKUR, EPB41L4A,
EXOC3L1, FLRT2, GALNT12, GFRA2, GHSR, GNA14, GNAO1, GNG3, GPAT3, GPC5, GPR12, GPR25, GPR84, GPRIN3, GZMM, H19, HAT1, HMOX1, HSD17B1, HTR7, IFT25, IGF2BP1, IL12A, IL7R, INPPL1,
ISOC1, JAK1, KCND2, KCTD15, KDM5D, KIF15, KIFAP3, KLK9, KRT8, LGI3, LIG4, LMO2, LRRC3, LRRC8A, LSM14A, M6PR, MAP7, MBTPS1, MC2R, MCRS1, MEAK7, MEFV, MEI4, MICALL1, MYBL2,
MYOG, NAT9, NDUFAF3, NEFL, NEUROG3, NFIL3, NMB, NMUR2, NOL10, NOXO1, NSG2, NSMCE4A, OTOF, OTOS, OTUD3, OVOL2, P3H4, P4HA2, PAK5, PALD1, PCED1B, PDE5A, PDGFC, PGM5, PHGDH,
PIK3R6, PLEKHG5, PNRC2, POGLUT3, POP5, POSTN, PPP1R12C, PPP1R14D, PRR12, PRSS58, PTK2B, RAB33A, RAG1, RAG2, RBFOX1, REC8, RGL3, RGS8, RHBDL1, RIT1, RNF157, RNF216, RPIA, RPL17, RPL18A,
RTN4RL1, RTP4, SCN4B, SCO1, SEMA3B, SEMA3D, SERINC5, SFXN2, SGCB, SH3YL1, SIGLEC9, SLAMF6, SLC15A3, SLC23A3, SLC35B3, SLC36A1, SLC41A2, SLITRK1, SOX2, SPECC1L, SPTY2D1, ST6GALNAC3, SYT7, TCF25, TEX15,
TFIP11, TINAGL1, TKTL1, TMCO2, TMEM117, TMEM178A, TMEM213, TMEM247, TMEM82, TMEM88, TMOD3, TMPRSS11E, TRAPPC8, TRIOBP, TSSK3, UGT2B10, USP7, UST, VBP1, VPREB1, VSIG2, WSCD1, XPOT, ZC3H12D, ZC3H8,
ZDBF2, ZNF251, ZNF446, ZNF777, ZNRF1
